# CPC016 MCF7 24H-anisomycin-10.0

Organism: Homo sapiens
Source: Enrichr library LINCS L1000 Chem Pert
Set type: genes differentially expressed after treatment with a drug or compound
Resource: https://clue.io/

Up-regulated or higher (175):
AASS, ABCA5, ABCA6, ACKR4, ACTB, ACTL8, ADAMTS7, ADCYAP1, AGO2, AKR1C3, AKT1, ALAD, ALDH18A1, AMDHD2, AMPD1, ANGPTL2, ANKRD10, ANKRD6, ANXA11, AP2S1, APLP2, APOO, APOOL, AQP1, AQP4,
ARG2, ARHGEF2, ARID5B, ART1, ATP10D, ATP11A, ATP2B1, ATP2B3, ATP6V0B, ATPAF2, ATXN10, B9D2, BAG4, BAIAP2, BAP1, BCKDK, BCL10, BCR, BGN, BRCC3, C11orf71, CACNA1D, CALU, CAV1, CAV2,
CBX3, CCDC59, CCL18, CCL25, CCND2, CD44, CDADC1, CDC25C, CDH6, CDKN2D, CELSR3, CENPF, CEP104, CEP76, CERS4, CETN1, CFH, CHD7, CHD8, CHRNG, CHST3, CLDN14, COQ8A, CPB2, CRAT,
CRHR1, CSNK2A1, CSTF2T, CTBP1, CTNND2, CTRL, CX3CR1, DAZAP2, DDX17, DDX41, DHRS7, DLEC1, DNAAF2, DPEP1, DPM2, DPT, DTNA, DYRK2, ECH1, EDEM3, EDNRA, EFCAB11, EGF, EI24, EIF1AX,
EIF4E, ELAVL1, EPAS1, EPB41L2, F7, FAM149B1, FAM174C, FGF5, FGF6, FOXC2, FOXF1, FRY, FZD3, G3BP1, GABRB2, GART, GGT1, GK2, GSTA3, GUCA1B, H2BC4, HAVCR1, HFE, HGD, HNF4G,
HOMER2, IQGAP1, ITCH, ITGB1, ITGB4, ITGB5, ITPR1, JPT2, KCND3, KLHL21, KRT5, KRT84, LAP3, LHCGR, LMCD1, LMO4, MAB21L1, MAP2K5, MTMR2, NABP1, NMT1, NPM1, NPM3, NPTN, OGFRL1,
OSGIN1, POLR1C, PPP1CC, PRCP, PSMA2, PTK2B, PUDP, PWP1, RAD50, RAD51C, RASL12, REG1CP, SPAG7, SUB1, SYK, TAF1A, TBC1D1, TLCD3A, UBQLN2, UGCG, UTP14A, VGLL4, WASHC3, XBP1, ZDHHC8BP

Down-regulated or lower (136):
- AARS1 (alanyl-tRNA synthetase 1)
- ABCB11 (ATP binding cassette subfamily B member 11)
- ADAM3A (ADAM metallopeptidase domain 3A (pseudogene))
- ADGRE3 (adhesion G protein-coupled receptor E3)
- ADRM1 (ADRM1 26S proteasome ubiquitin receptor)
- AGER (advanced glycosylation end-product specific receptor)
- AKAP9 (A-kinase anchoring protein 9)
- ALDOB (aldolase, fructose-bisphosphate B)
- AMBRA1 (autophagy and beclin 1 regulator 1)
- AMH (anti-Mullerian hormone)
- ANKRD12 (ankyrin repeat domain 12)
- ANXA2P3 (annexin A2 pseudogene 3)
- ARL1 (ARF like GTPase 1)
- ASB4 (ankyrin repeat and SOCS box containing 4)
- ATP2A3 (ATPase sarcoplasmic/endoplasmic reticulum Ca2+ transporting 3)
- ATP6V0E1 (ATPase H+ transporting V0 subunit e1)
- BBLN (bublin coiled coil protein)
- BCL6 (BCL6 transcription repressor)
- BRD3OS (BRD3 opposite strand)
- BTG4 (BTG anti-proliferation factor 4)
- C2orf68 (chromosome 2 open reading frame 68)
- CACNG1 (calcium voltage-gated channel auxiliary subunit gamma 1)
- CACNG2 (calcium voltage-gated channel auxiliary subunit gamma 2)
- CALM3 (calmodulin 3)
- CALR (calreticulin)
- CALY (calcyon neuron specific vesicular protein)
- CANT1 (calcium activated nucleotidase 1)
- CAPN3 (calpain 3)
- CASKIN2 (CASK interacting protein 2)
- CASP2 (caspase 2)
- CD81 (CD81 molecule)
- CDC14A (cell division cycle 14A)
- CDC16 (cell division cycle 16)
- CDC25A (cell division cycle 25A)
- CDHR5 (cadherin related family member 5)
- CENPC (centromere protein C)
- CHD3 (chromodomain helicase DNA binding protein 3)
- CHRDL1 (chordin like 1)
- CIZ1 (CDKN1A interacting zinc finger protein 1)
- CLN3 (CLN3 lysosomal/endosomal transmembrane protein, battenin)
- CLSTN1 (calsyntenin 1)
- CLTA (clathrin light chain A)
- CLTB (clathrin light chain B)
- CLTCL1 (clathrin heavy chain like 1)
- COL19A1 (collagen type XIX alpha 1 chain)
- COL8A1 (collagen type VIII alpha 1 chain)
- COPB2 (coat protein complex I subunit beta 2)
- CR2 (complement C3d receptor 2)
- CRYBB1 (crystallin beta B1)
- CTNNA1 (catenin alpha 1)
- CUL3 (cullin 3)
- CYP1A1 (cytochrome P450 family 1 subfamily A member 1)
- CYP2W1 (cytochrome P450 family 2 subfamily W member 1)
- DBP (D-box binding PAR bZIP transcription factor)
- DECR2 (2,4-dienoyl-CoA reductase 2)
- DHRS2 (dehydrogenase/reductase 2)
- DKC1 (dyskerin pseudouridine synthase 1)
- DMD (dystrophin)
- DNAJB1 (DnaJ heat shock protein family (Hsp40) member B1)
- DSP (desmoplakin)
- DST (dystonin)
- DUSP4 (dual specificity phosphatase 4)
- EFCAB14 (EF-hand calcium binding domain 14)
- ELK4 (ETS transcription factor ELK4)
- EML3 (EMAP like 3)
- EP300 (EP300 lysine acetyltransferase)
- EPX (eosinophil peroxidase)
- ERGIC3 (ERGIC and golgi 3)
- EVA1B (eva-1 homolog B)
- FAM135A (family with sequence similarity 135 member A)
- FANCA (FA complementation group A)
- FANCE (FA complementation group E)
- FBP2 (fructose-bisphosphatase 2)
- FBXO11 (F-box protein 11)
- FBXO2 (F-box protein 2)
- FIS1 (fission, mitochondrial 1)
- FLAD1 (flavin adenine dinucleotide synthetase 1)
- FLJ11292
- FN1 (fibronectin 1)
- FOXK2 (forkhead box K2)
- FPGT (fucose-1-phosphate guanylyltransferase)
- FXR2 (FMR1 autosomal homolog 2)
- GFPT1 (glutamine--fructose-6-phosphate transaminase 1)
- GFRA3 (GDNF family receptor alpha 3)
- GNAS (GNAS complex locus)
- GNB5 (G protein subunit beta 5)
- GNPAT (glyceronephosphate O-acyltransferase)
- GPR161 (G protein-coupled receptor 161)
- GPR85 (G protein-coupled receptor 85)
- GUCY1A2 (guanylate cyclase 1 soluble subunit alpha 2)
- H2BC8 (H2B clustered histone 8)
- HEBP1 (heme binding protein 1)
- HFE (homeostatic iron regulator)
- HLF (HLF transcription factor, PAR bZIP family member)
- HLTF (helicase like transcription factor)
- HMGN5 (high mobility group nucleosome binding domain 5)
- HNRNPL (heterogeneous nuclear ribonucleoprotein L)
- ICAM2 (intercellular adhesion molecule 2)
- IFRD2 (interferon related developmental regulator 2)
- INAVA (innate immunity activator)
- KANSL1L (KAT8 regulatory NSL complex subunit 1 like)
- LBR (lamin B receptor)
- LPGAT1 (lysophosphatidylglycerol acyltransferase 1)
- MACF1 (microtubule actin crosslinking factor 1)
- MARS1 (methionyl-tRNA synthetase 1)
- MBNL2 (muscleblind like splicing regulator 2)
- MCOLN1 (mucolipin TRP cation channel 1)
- MNAT1 (MNAT1 component of CDK activating kinase)
- MRPL12 (mitochondrial ribosomal protein L12)
- MTF2 (metal response element binding transcription factor 2)
- NET1 (neuroepithelial cell transforming 1)
- NOTCH1 (notch receptor 1)
- NRAS (NRAS proto-oncogene, GTPase)
- OXSM (3-oxoacyl-ACP synthase, mitochondrial)
- PHGDH (phosphoglycerate dehydrogenase)
- POP4 (POP4 ribonuclease P/MRP subunit)
- PPP1R13B (protein phosphatase 1 regulatory subunit 13B)
- PRSS23 (serine protease 23)
- PSMC6 (proteasome 26S subunit, ATPase 6)
- PSMD2 (proteasome 26S subunit ubiquitin receptor, non-ATPase 2)
- PTK2 (protein tyrosine kinase 2)
- RETREG1 (reticulophagy regulator 1)
- RETREG2 (reticulophagy regulator family member 2)
- RRP8 (ribosomal RNA processing 8)
- RRS1 (regulator of ribosome synthesis 1)
- SKIC2 (SKI2 subunit of superkiller complex)
- TENT4A (terminal nucleotidyltransferase 4A)
- TGFBR2 (transforming growth factor beta receptor 2)
- TRIM2 (tripartite motif containing 2)
- UBE2L6 (ubiquitin conjugating enzyme E2 L6)
- UBE3B (ubiquitin protein ligase E3B)
- VCAN (versican)
- XPNPEP3 (X-prolyl aminopeptidase 3)
- ZDHHC6 (zDHHC palmitoyltransferase 6)
- ZNF783 (zinc finger protein 783)
- ZNHIT2 (zinc finger HIT-type containing 2)
